Set: BRD-K64800655_PHA-793887_HS578T_24_h_3.33_um
Species: Homo sapiens
Database: Harmonizome dataset LINCS L1000 CMAP Signatures of Differentially Expressed Genes for Small Molecules
Set type: small molecule perturbation
Association: gene-small molecule associations by differential expression of gene following small molecule perturbation
Measurement: gene expression by L1000 assay

Increased expression (77):
- 1060P11.3
- ACKR3 (atypical chemokine receptor 3)
- ADAM28 (ADAM metallopeptidase domain 28)
- ADIRF (adipogenesis regulatory factor)
- AK4 (adenylate kinase 4)
- AP3D1 (adaptor related protein complex 3 subunit delta 1)
- AQP1 (aquaporin 1 (Colton blood group))
- AREG (amphiregulin)
- ARL4C (ARF like GTPase 4C)
- ASS1 (argininosuccinate synthase 1)
- BCL11A (BCL11 transcription factor A)
- BCL2A1 (BCL2 related protein A1)
- BLNK (B cell linker)
- C1orf116 (chromosome 1 open reading frame 116)
- CA11 (carbonic anhydrase 11 (inactive))
- CASP8 (caspase 8)
- CCDC85B (coiled-coil domain containing 85B)
- CCL18 (C-C motif chemokine ligand 18)
- CD52 (CD52 molecule)
- CDC42SE1 (CDC42 small effector 1)
- CEACAM1 (CEA cell adhesion molecule 1)
- COL11A1 (collagen type XI alpha 1 chain)
- CRNN (cornulin)
- CXCL14 (C-X-C motif chemokine ligand 14)
- CYLD (CYLD lysine 63 deubiquitinase)
- DACH1 (dachshund family transcription factor 1)
- DENND2D (DENN domain containing 2D)
- DUSP3 (dual specificity phosphatase 3)
- F12 (coagulation factor XII)
- GNAI1 (G protein subunit alpha i1)
- GREM1 (gremlin 1, DAN family BMP antagonist)
- GTF2B (general transcription factor IIB)
- H2AC6 (H2A clustered histone 6)
- H2BC12 (H2B clustered histone 12)
- H2BC5 (H2B clustered histone 5)
- HILPDA (hypoxia inducible lipid droplet associated)
- HOPX (HOP homeobox)
- HP (haptoglobin)
- HSBP1 (heat shock factor binding protein 1)
- HSPA1A (heat shock protein family A (Hsp70) member 1A)
- HSPA6 (heat shock protein family A (Hsp70) member 6)
- IFITM1 (interferon induced transmembrane protein 1)
- IL1RN (interleukin 1 receptor antagonist)
- MDFIC (MyoD family inhibitor domain containing)
- MGLL (monoglyceride lipase)
- MMD (monocyte to macrophage differentiation associated)
- MXI1 (MAX interactor 1, dimerization protein)
- NEBL (nebulette)
- NPTX2 (neuronal pentraxin 2)
- NR4A2 (nuclear receptor subfamily 4 group A member 2)
- PCP4 (Purkinje cell protein 4)
- PDZK1IP1 (PDZK1 interacting protein 1)
- PLA1A (phospholipase A1 member A)
- PPIF (peptidylprolyl isomerase F)
- PPIG (peptidylprolyl isomerase G)
- PPL (periplakin)
- PRKCH (protein kinase C eta)
- PRR7 (proline rich 7, synaptic)
- PTP4A1 (protein tyrosine phosphatase 4A1)
- RAB20 (RAB20, member RAS oncogene family)
- REG1A (regenerating family member 1 alpha)
- RHOF (ras homolog family member F, filopodia associated)
- RIOK3 (RIO kinase 3)
- RIT1 (Ras like without CAAX 1)
- RNF113A (ring finger protein 113A)
- RPL31 (ribosomal protein L31)
- RRAGD (Ras related GTP binding D)
- S100A8 (S100 calcium binding protein A8)
- S100A9 (S100 calcium binding protein A9)
- STK26 (serine/threonine kinase 26)
- TRAPPC6A (trafficking protein particle complex subunit 6A)
- TRPS1 (transcriptional repressor GATA binding 1)
- TSPAN12 (tetraspanin 12)
- ZMYM2 (zinc finger MYM-type containing 2)
- ZNF185 (zinc finger protein 185 with LIM domain)
- ZNF43 (zinc finger protein 43)
- ZNF91 (zinc finger protein 91)

Decreased expression (102):
CCNA2, PLK1, NUSAP1, CCNB2, MARCKSL1, CDCA3, HOXC6, AARS1, CDK1, H2AZ2, MACF1, HMGCS1, PARP2, C2CD5, MCM5, IGKC, ASPM, TRMT5, IGL, HNRNPA0, PFN2, STAT1, IGLL3P, SMC4, SPC25,
AURKB, KIF20A, HLA-F, TUBB, PSIP1, NDC80, GTPBP8, BLMH, STMN1, IGLV2-23, APOBEC3B, LYZ, CAST, HLA-C, TMPO, KLHL9, JCHAIN, TPX2, CIRBP, CAV1, CEP55, CENPA, C6orf62, DDIT4, ATP2C1,
AKAP12, NFKBIA, MTUS1, TUBB4B, NES, RRM2, FOXM1, HLA-B, LBR, MCM2, LRIG1, DLC1, KIF4A, GTSE1, NCAPG, KIF15, H4C3, LIG1, MELK, CDC20, PEBP1, COPS7A, SRGN, YWHAB, MKI67,
DEK, ANPEP, HSPA8, YKT6, CDCA8, H2AX, CENPF, FYN, SOX4, PBK, DLGAP5, PBX1, PRC1, ASAP2, MCM3, ELOVL2, CENPE, SGK1, CDKN3, TNFRSF21, SDC2, CSE1L, TNFAIP3, HMGB2, KLF2,
MYBPC1, NEFL
